# Edoxaban (tosylate monohydrate)_C32

Organism: Homo sapiens
Source: Harmonizome dataset Tahoe Therapeutics Tahoe 100M Perturbation Atlas
Set type: drug perturbation
Association: gene-drug perturbation associations by differential expression of gene following drug perturbation
Measurement: gene expression by RNA-seq

Edoxaban (tosylate monohydrate) perturbation in C32 cell line (Tahoe Therapeutics)

Increased expression (100):
PPFIA4, HILPDA, TPR, SRRM2, RPL3, HSP90AB1, AKAP12, YWHAG, MYH9, UBR5, ESYT2, PLEC, NUP58, MKRN1, IGFBP3, CALR, SPTBN1, EGLN1, COPA, KTN1, PKM, NUMA1, CABIN1, PTPRJ, PPP1R15A,
HNRNPA1, NFE2L1, FBXO7, HNRNPU, MSN, VGF, CD109, KIRREL1, SERGEF, DDX41, CEP250, AFDN, HDGF, STXBP1, CTTNBP2, ANKRD36, SETBP1, HIVEP2, PLOD2, RBM26, HNRNPA2B1, WWP2, TAF15, SET, BNIP3L,
STRIP2, BNIP3, RNF145, HMG20B, DNMT1, SETD5, TMEM255B, PPME1, DST, CHD1L, MACF1, INSIG2, PRKAR1A, SOX13, SRRT, SFPQ, ZYX, ITPR1, NOM1, MIDEAS, PLA2G4A, ADM, PNISR, SREBF2, MRTFA,
PNN, RNASE12, DNAJB6, HNRNPM, SEPTIN9, TPM3, PTTG1IP, UBASH3B, RAB6A, UBA6, LUC7L3, PCMTD1, GALNT2, ARGLU1, SMC1A, HUWE1, XPO1, IER2, TIAL1, TNIP1, PDIA6, CNOT12, HIF1A, CHD3, EIF4G1

Decreased expression (100):
GAPDH, FN1, SERPINE2, GPC6, IMMP2L, VIM, FMN1, HSPA5, IFI16, TNNC1, IFRD1, NAMPT, MDGA2, TAGLN2, IER3, POLR2A, NLGN1, MAGI2, TMSB10, NPAS2, RAB7A, S100A6, DCBLD2, ICAM1, ANXA2,
OSMR, NPC1, FRMD4A, IGFBP5, ERO1A, NPR2, RTN4, MACROD2, RPLP1, SCD, A2M, HLA-B, ARL6IP1, VCL, ENO1, EGR1, TNFRSF19, NCOA7, BRAF, WSB1, MT2A, ATF6, RHEB, VDAC1, LOC112694756,
COG5, TPT1, FUS, PNPLA8, PTPN12, ACTG1, TM4SF1, ANKRD28, NDRG1, PTCHD4, MKLN1, UBE2H, MTHFD1L, RUNX1, CDK14, TMEM263, FNDC3B, SLC25A36, COL19A1, CANX, LDHA, NAV3, ZNF292, SLC5A3, ARHGAP5,
TIMP3, RPL35A, HMCN1, GDF15, NUCKS1, OXR1, ABL2, HBP1, CTSD, GTF2B, EPS8, ZMYND8, IRF2BP2, RLF, MTPN, CD74, AFF4, LGALS1, FTL, TMEM123, CPED1, EHBP1, KDM5B, SEMA3A, PDE10A
